Organism: Homo sapiens
Source: CM4AI KOLF21J CRISPRi Gene Perturbation Atlas, Harmonizome

Up-regulated genes (223):
PSMD9, PAPPA2, CYP4A22, TJAP1, SDHAF4, OR2J3, IFNL4, OR2B6, UCP3, EMCN, ATP2B3, GFRA3, GABRR3, C20orf202, EVL, BARX2, PCDHGA9, GRM1, CPB1, FAM151B, RTRAF, ASB10, CPA2, STAT4, PITX2,
SLFN12L, ADCK1, SH2D1B, GREM2, ZNF804A, KCNJ1, PRDM12, ERAS, SLC25A45, IL19, SEL1L2, CLCNKB, PI16, BAG6, PCDHA13, CHD6, GH1, SLC6A3, PRM1, ADAM2, SPATA31F3, PCDHGB4, DLX6, REELD1, IFITM10,
N4BP2L1, GADD45B, SPEM1, EEF1E1, ARSH, WFDC10A, IGSF21, C18orf63, ANKRD20A1, VWA5B2, RAB35, MYOM3, TMT1A, ABCA10, PGA5, SH2D4B, CCDC198, ADGB, NMNAT2, LRG1, PTH2R, FAM90A12, F2, GNG13, INCA1,
LGALS12, VSX1, SSTR5, TRIM31, PRSS21, KCNS1, ACE, CRYGN, ZBTB11, PNLIPRP3, FAM111A, SLC5A11, GRK7, C6, ANGPTL3, POF1B, BIRC7, PPP1CA, DNAJB13, CXCL16, BDH1, AGR2, IL22RA2, RNF17, THAP6,
SLC30A4, NMBR, ZIC4, DQX1, DAPP1, ANXA13, NXPE4, IL12A, AP5Z1, ADH1B, FAAP20, FGFBP1, SIGLEC15, FSHR, NPHS2, STPG2, ZNF823, PPP1R3A, OR1I1, TMC2, DOK7, NKX3-1, OLIG2, BARHL1, HPS6,
TTC29, ANXA2R, TPPP, SPIDR, ACOT12, SPAG6, CH25H, BTNL2, PDK4, CCR9, LITAFD, TSPAN19, TSEN54, MUC22, CST11, SNCB, ABCG5, CPLANE2, TNMD, NEU4, NLRP6, ADAM20, PPP1R3G, FBXO31, HLA-C,
UBE2NL, EDN3, MS4A6E, SLC35G2, CXCR4, PRDM14, TMPRSS4, BDKRB2, CLDN2, UBA7, VTN, ANKRD62, TPBGL, TM6SF2, OTP, GLT1D1, MUC5B, GATA3, PHB1, FGD2, DNAAF6, ERVW-1, SST, KCNT1, SDAD1,
EVI2B, SMIM22, ADHFE1, MGAT4D, CD14, TEX101, PLAAT2, GREP1, VXN, IL36G, HRH4, SLC2A2, TRA2B, MYOC, PCDHGA3, CORO6, MIER2, GPR12, SERPINA5, UTS2R, NOXO1, KCNV1, CLEC9A, CIMIP4, MYBPHL,
MYF6, KCTD13, TOR1AIP1, HSPA2, SCNN1G, HTR1B, RFPL3, ANKRD2, FGFBP3, DNAJC5B, POLR2K, DCN, FAM81B, LMOD2, RELN, ITGAX, ADRB3, LEF1, ISX, SHMT1, HDIP1, PBXIP1, NUTM2D

Silenced gene: MTURN
